Gene list: Requires Balanced Csf-1 Csf-2 GSE143823 2
Species: Mus musculus
Database: Enrichr library RNAseq Automatic GEO Signatures Mouse
Study: GSE143823
Set type: genes differentially expressed between conditions of a GEO RNA-seq study

Up-regulated or higher (250):
1700020L24Rik, 4933408J17Rik, 9030619P08Rik, 9830107B12RIK, 9930012K11Rik, Abhd10, Acap1, Adcy1, Adgrg3, Adgrl4, Aif1l, Aktip, Aldh3b2, Ankrd22, Ankrd29, Ankrd42, Aurka, Aurkb, B3galt2, Bag2, Birc5, Bnip3, Btbd8, Ccdc160, Ccdc57,
Ccna2, Ccnb1, Ccnb2, Ccne2, Ccno, Cdc20, Cdc6, Cdc7, Cdca2, Cdca3, Cdkn3, Cdo1, Cebpe, Cenpa, Cenpe, Cenpf, Cenpi, Cenpp, Ces1d, Ces2g, Chac2, Chn1, Ckap2l, Cldn13, Clec1a,
Clec5a, Clxn, Cnrip1, Cplx1, Cpne2, Csdc2, Ctsg, Cyp4f15, Dapk2, Dbndd1, Dclk2, Ddo, Depdc1b, Diras1, Dlgap5, Dntt, Dut, E2f5, Efhc1, Elane, Enho, Epb41l4b, Epn2, Ermap, Esco2,
F2rl3, Fam181b, Fam221a, Farp2, Fbxo5, Fcnb, Fcsk, Fen1, Fgf12, Fgfr3, Fhdc1, Fxyd6, Gabbr1, Gabra1, Gal3st4, Garem1, Gata1, Gdf5, Gja1, Gm20431, GM28048, Gm28438, Gm3488, Gm3636, Gm8797,
Golga7b, Gpm6b, Gpr17, Grap, Grik1, H2ax, Ppox, Hmbs, Hmgn3, Hmmr, Hpcal4, Ifnlr1, Ift70a2, Igfbp4, Igll1, Il1a, Il6, Iqgap3, Kcna2, Kcnd2, Kcng4, Kcnip3, Kif11, Kif20a, Kif21a,
Kif5a, Klf1, Klrb1a, Klrb1f, Lactb2, Lamtor3l, Lekr1, Mad2l1, Mal, Map1a, Mcm6, Mcm7, Med22, Melk, Mettl21c, Mfsd2b, Mki67, Mmd2, Mmp11, Mobp, Mogat2, Mpp2, Ms4a3, Msantd1, Mxd3,
Myb, Mzt1, Nap1l5, Ncapd2, Ndrg4, Nefh, Nefl, Neil3, Ngef, Nrsn2, Nuf2, Oip5, Olfm4, P3h4, Pak5, Pbk, Pclaf, Pcsk1n, Pdzk1ip1, Pimreg, Pkia, Plaat1, Plxnb3, Pnma8a, Ppcdc,
Ppic, Prc1, Prim1, Psat1, Ptch2, Rab15, Rab37, Rab40b, Rad51ap1, Ralyl, Rhd, Rps3a2, Rps3a3, Rxrg, Sbspon, Scg5, Scoc, Sgo1, Spp1, Shd, Ska2, Ska3, Slc16a1, Slc2a4, Slc30a3,
Slc38a5, Slc60a2-ps2, Smc2, Smim5, Snap25, Sowaha, Spata31f1d, Spc24, Sptb, Srl, Ssx2ip, St8sia5, Stmn1, Stmn3, Sv2b, Syn1, Syne1, Tasp1, Tfrc, Timeless, Tipin, Tm6sf2, Tmcc2, Tmem100, Tmem130,
Tmem229a, Tmem240, Tmem45a2, Trim75, Trp73, Tspan12, Ttyh1, Tubgcp3, Tyms, Uba3, Ube2ql1, Uhrf1, Vip, Vpreb1a, Vsnl1, Vxn, Wwox, Zfp420, Zfp458, Zfp605, Zfp760, Zfp764l1, Zfp882, Zfp968-ps, Zfp982

Down-regulated or lower (250):
Trim25, Apoc2, Emilin2, AB124611, Cyp4f16, Spn, Trgc4, B4galnt1, Fcgr4, Smpdl3b, Gramd4, Igkv19-93, Sstr4, Cd44, Abcg3, C3, Prr13, Bcl2, Mfsd6, Itga4, Rps3a1, Tasl2, Pirb, Nupr1, Spag11b,
Ahnak, Samhd1, Treml4, Nr4a1, Olfm1, Cd5, Heg1, Zfp445, Ifitm3, Nlrx1, Wnt6, Klf10, Rab19, Ifitm2, Tmem51, Grk6, Pilrb2, Dpep2, Pde4b, C4b, Atf6, Capn2, Ccdc69, Bach1, Clec4a3,
Socs3, Gpr141, Ly6a, Cyth3, Gngt2, Man2a1, Clec4a1, Lsp1, Slfn5, Plin2, Eps8, Cyp4f18, Tgfbi, Fcrl5, Pparg, Fam43a, Pmaip1, Icam2, Irf4, Plagl2, Gpr132, Clec4e, Tpp2, Tbc1d2b, Itgb7,
Taok3, Slc2a6, Klra2, Ldlrad3, H2-Aa, Cers6, Plekho2, Gvin3, Ptk2b, Ryr1, Grk3, Gsto1, Slc5a10, Mis12, Itgax, Nadk, Sik1, Sirpb1b, Septin9, Cd226, Cdkn1a, Stap1, Mob3b, Notch2, Tmem131,
Stk10, Fabp4, Nkiras2, RP24-176A1.3, Rap1gap2, Rasgrp4, GM15662, Flvcr1, Hip1, Grhl1, Runx2, Sirpb1a, Adamdec1, Dock5, AI607873, Ceacam1, Nod1, Tgm1, Cdc14a, Ly6i, Nfil3, Skint3, Themis2, Ifi204, Pik3r5,
Thbd, Arhgap26, Scarb1, Agpat4, Sirpb1c, Adcy4, Csf2rb, Ptprc, Pilra, Bcl6, Dusp5, Mcub, Elovl5, Il12rb2, P2ry10b, Tppp3, Cbx4, Elf4, Rara, Flna, Prr5l, Nedd9, Clec4n, Ldlr, Zbtb16,
F10, Wdr72, Klf2, Zfp189, Adap1, Bcl2a1d, Vav3, Tlr8, Gvin1, Il1b, Plbd1, Sash3, Adnp, L1cam, Myo1g, Cdc42ep2, Flii, Add3, Cd300ld, Nabp1, Eno3, Cyria, Cpt1a, Gm15931, Smpdl3a,
Oas1a, Nxpe4, Rbpms, Cd244a, Xdh, Lrrc8c, Stard5, Sh2d1b1, Rassf5, Agfg1, Gcnt2, Dusp16, Fxyd5, Arhgef3, Ikzf3, Tnfrsf1b, Cytip, Zfp46, Wfdc17, Ext1, Tgm2, Mbd2, Map3k5, Ear2, Cybb,
Bri3bp, Hlcs, Filip1l, St3gal1, Hck, Rras, Stat5b, Lilra5, Pla2g7, Rnf149, Traf1, Cebpb, Arhgef10l, S1pr5, Dusp2, Klf13, Ace, Tubb6, Cblb, Cd300e, Pilrb1, Atp1a1, Adgre4, Bcl3, Srgn,
Fyn, Metrnl, Snd1, Itgal, Fam234a, Acp5, Sirpd, Ms4a4a, Ptpn1, Limd1, Stk17b, Smagp, Fgr, Lnpep, Rnf217, Gpr18, Gm5150, Gm4956, Bcl2a1a, Dpp4, Adgre5, Gpr35, Napsa, Nab1, B4galt5
